Organism: Homo sapiens
Source: Harmonizome dataset Tahoe Therapeutics Tahoe 100M Perturbation Atlas
Set type: drug perturbation
Association: gene-drug perturbation associations by differential expression of gene following drug perturbation
Measurement: gene expression by RNA-seq

Increased expression (100):
NDRG1 PTMA HSP90B1 P4HB MT2A PRRC2C VIM TPR ANXA5 RPL31 RPS3 AP3B1 GFPT1 RPLP2 TMSB10 GNAI3 PHF21A KTN1 RBM39 PDE10A GOLGB1 PSD3 SEC24D RPL36A RPS6KC1
ARHGAP29 ZC3HAV1 RPS6 TRA2A CMIP CDH13 PDIA3 PTPRF SKAP2 SERPINE1 SEPTIN2 FNDC3A GLS2 TAOK1 SRSF11 SYT1 BMERB1 RAD51B TMTC2 STRN3 RPL37 GIGYF2 CCDC93 ENAH SEC23A
DPYD OGT RPL9 UBA6 NKD1 CDC42BPA NEBL ELL2 STAT1 CNNM2 SUPT6H DHDDS TMF1 HNRNPA1 TNFRSF10B HSP90AB1 DDX60 HNRNPR GCLC STK24 ARHGAP32 COG5 GOLGA2 PPP1R12A ROBO2
CHD1 ADAM17 TOP1 FBXO42 KIAA1217 FAM13A SLC25A2 ZFC3H1 LMAN1 TPD52 SEC31A RBPJ UBE3A COA1 P4HA1 GDNF PIP4K2A KAT6B BRD2 WDFY2 PARP14 RPS19 SRSF4 MSN MARCHF7

Decreased expression (100):
- FN1 (fibronectin 1)
- LMO7 (LIM domain 7)
- MYO1E (myosin IE)
- LAMB3 (laminin subunit beta 3)
- BACE2 (beta-secretase 2)
- SEMA3C (semaphorin 3C)
- ATOSA (atos homolog A)
- ITGA2 (integrin subunit alpha 2)
- HSP90AA1 (heat shock protein 90 alpha family class A member 1)
- SAMD4A (sterile alpha motif domain containing 4A)
- EGFR (epidermal growth factor receptor)
- LAMC2 (laminin subunit gamma 2)
- TXNRD1 (thioredoxin reductase 1)
- CEACAM6 (CEA cell adhesion molecule 6)
- GAPDH (glyceraldehyde-3-phosphate dehydrogenase)
- BZW1 (basic leucine zipper and W2 domains 1)
- CEACAM5 (CEA cell adhesion molecule 5)
- KATNBL1 (katanin regulatory subunit B1 like 1)
- ABHD17C (abhydrolase domain containing 17C, depalmitoylase)
- IGFBP3 (insulin like growth factor binding protein 3)
- PITPNC1 (phosphatidylinositol transfer protein cytoplasmic 1)
- DOCK5 (dedicator of cytokinesis 5)
- ERO1A (endoplasmic reticulum oxidoreductase 1 alpha)
- ERBIN (erbb2 interacting protein)
- AKAP13 (A-kinase anchoring protein 13)
- UGCG (UDP-glucose ceramide glucosyltransferase)
- IGF1R (insulin like growth factor 1 receptor)
- SVIL (supervillin)
- OSMR (oncostatin M receptor)
- HECTD1 (HECT domain E3 ubiquitin protein ligase 1)
- JMJD1C (jumonji domain containing 1C)
- POTEF (POTE ankyrin domain family member F)
- ZMYND8 (zinc finger MYND-type containing 8)
- NR3C1 (nuclear receptor subfamily 3 group C member 1)
- ACTG1 (actin gamma 1)
- VCL (vinculin)
- DSCAM (DS cell adhesion molecule)
- ANXA11 (annexin A11)
- BTG1 (BTG anti-proliferation factor 1)
- RAB11FIP1 (RAB11 family interacting protein 1)
- KRT17 (keratin 17)
- SOX4 (SRY-box transcription factor 4)
- RAB10 (RAB10, member RAS oncogene family)
- ANTXR2 (ANTXR cell adhesion molecule 2)
- RPL35A (ribosomal protein L35a)
- INHBA (inhibin subunit beta A)
- ZNF644 (zinc finger protein 644)
- EMP1 (epithelial membrane protein 1)
- SMURF1 (SMAD specific E3 ubiquitin protein ligase 1)
- GPBP1 (GC-rich promoter binding protein 1)
- AHNAK (AHNAK nucleoprotein)
- RBM47 (RNA binding motif protein 47)
- PKM (pyruvate kinase M1/2)
- KYNU (kynureninase)
- MED13 (mediator complex subunit 13)
- TJP1 (tight junction protein 1)
- NIPBL (NIPBL cohesin loading factor)
- S100A10 (S100 calcium binding protein A10)
- ABI1 (abl interactor 1)
- FAM107B (family with sequence similarity 107 member B)
- MXD1 (MAX dimerization protein 1)
- THRB (thyroid hormone receptor beta)
- RAI14 (retinoic acid induced 14)
- FBXO11 (F-box protein 11)
- TM4SF1 (transmembrane 4 L six family member 1)
- SLC6A14 (solute carrier family 6 member 14)
- PHLDB2 (pleckstrin homology like domain family B member 2)
- KCNH8 (potassium voltage-gated channel subfamily H member 8)
- LIMCH1 (LIM and calponin homology domains 1)
- UBE2E2 (ubiquitin conjugating enzyme E2 E2)
- RNF213 (ring finger protein 213)
- TJP2 (tight junction protein 2)
- NUFIP2 (nuclear FMR1 interacting protein 2)
- CD55 (CD55 molecule (Cromer blood group))
- MMAB (metabolism of cobalamin associated B)
- BBX (BBX high mobility group box domain containing)
- ATP2C2 (ATPase secretory pathway Ca2+ transporting 2)
- GRAMD2B (GRAM domain containing 2B)
- PTPRM (protein tyrosine phosphatase receptor type M)
- PTK2 (protein tyrosine kinase 2)
- PRRC2B (proline rich coiled-coil 2B)
- XPO1 (exportin 1)
- SPIRE1 (spire type actin nucleation factor 1)
- MKLN1 (muskelin 1)
- KAT6A (lysine acetyltransferase 6A)
- NPTN (neuroplastin)
- ARHGAP5 (Rho GTPase activating protein 5)
- MAPK8 (mitogen-activated protein kinase 8)
- KDM5B (lysine demethylase 5B)
- DENND2C (DENN domain containing 2C)
- UBC (ubiquitin C)
- NPEPPS (aminopeptidase puromycin sensitive)
- MYO5B (myosin VB)
- S100A9 (S100 calcium binding protein A9)
- HERC4 (HECT and RLD domain containing E3 ubiquitin protein ligase 4)
- DIAPH1 (diaphanous related formin 1)
- TBC1D8 (TBC1 domain family member 8)
- MYO6 (myosin VI)
- SACK1A (scaffolding CK1 anchoring protein A)
- PSEN1 (presenilin 1)

Gene set: Verteporfin_NCI-H2122
Verteporfin perturbation in NCI-H2122 cell line (Tahoe Therapeutics)
